Gene list: BRD-K41703587
Species: Homo sapiens
Database: Harmonizome dataset LINCS L1000 CMAP Chemical Perturbation Consensus Signatures
Set type: small molecule perturbation
Association: gene-small molecule associations by differential expression of gene following small molecule perturbation
Measurement: gene expression by L1000 assay

Increased expression (7):
- DNMT3A (DNA methyltransferase 3 alpha)
- DPEP1 (dipeptidase 1)
- SMAD3 (SMAD family member 3)
- SNRPA1 (small nuclear ribonucleoprotein polypeptide A')
- ANGPTL2 (angiopoietin like 2)
- ZNF423 (zinc finger protein 423)
- HMG20A (high mobility group 20A)

Decreased expression (4):
TM9SF3, ATP6V1D, CA2, DNAJA3
